# CPC014 A549 24H-BRD-A20697603-10.0

Organism: Homo sapiens
Source: Enrichr library LINCS L1000 Chem Pert
Set type: genes differentially expressed after treatment with a drug or compound
Resource: https://clue.io/

Up-regulated or higher (103):
ADAMTS8, ADRA2A, AFF1, ARHGAP33, ARHGAP35, ATP2B1, ATXN1, B9D2, BTF3P11, C11orf71, CARD8, CCDC59, CCL17, CD40, COCH, CTTN, DICER1, DPT, EDEM1, EN1, FERMT2, GMNN, GPALPP1, HACL2, HK1,
HNRNPA3, HSPA1L, HSPG2, HTR3A, HTT, HUNK, HUS1, ID4, IFNGR1, IFNW1, IFT81, IL22RA1, IL27RA, IMPDH1, IRF5, ITGB5, ITM2B, ITPR1, KCNJ12, KIF18B, KIF22, KRT19P2, LAMP2, LMO4, LMX1B,
LRP3, LRTM1, MARF1, NASP, NAV2, NEU2, NOX4, NPAS2, NPM1, NPTN, NPY, NR2E3, NR4A3, NRP1, NRXN2, NSUN6, OLFML2B, PDE4DIP, PIGC, PPFIBP2, PPIA, PRAMEF11, PRCP, PRDM5, PRDM9,
PRKCI, PRNP, PRR14, PVALB, PVR, QKI, RAB3GAP2, RENBP, SEC63, SERPINE1, TAF1D, TAF6, TBX10, TCF12, TCF3, TCP10L3, TEAD3, TGFBR2, TGM2, TGM5, TIMP3, TM4SF1, TM9SF1, TMPRSS3, UBAP2L,
WNT7A, WSB2, ZNF407

Down-regulated or lower (142):
- ABCA5 (ATP binding cassette subfamily A member 5)
- ABCA6 (ATP binding cassette subfamily A member 6)
- ABHD2 (abhydrolase domain containing 2, acylglycerol lipase)
- ACTN4 (actinin alpha 4)
- ADCY10 (adenylate cyclase 10)
- ADGRB3 (adhesion G protein-coupled receptor B3)
- ADH5 (alcohol dehydrogenase 5 (class III), chi polypeptide)
- AKAP1 (A-kinase anchoring protein 1)
- AMACR (alpha-methylacyl-CoA racemase)
- AMIGO2 (adhesion molecule with Ig like domain 2)
- ANKRD36BP2 (ankyrin repeat domain 36B pseudogene 2)
- AOX1 (aldehyde oxidase 1)
- APBB2 (amyloid beta precursor protein binding family B member 2)
- APEH (acylaminoacyl-peptide hydrolase)
- ARAP2 (ArfGAP with RhoGAP domain, ankyrin repeat and PH domain 2)
- ARHGAP25 (Rho GTPase activating protein 25)
- ARID5B (AT-rich interaction domain 5B)
- ARL3 (ARF like GTPase 3)
- ARMH3 (armadillo like helical domain containing 3)
- ARPP19 (cAMP regulated phosphoprotein 19)
- ASCL1 (achaete-scute family bHLH transcription factor 1)
- ATG12 (autophagy related 12)
- ATP6V1D (ATPase H+ transporting V1 subunit D)
- ATP9A (ATPase phospholipid transporting 9A)
- ATXN7L1 (ataxin 7 like 1)
- AUP1 (AUP1 lipid droplet regulating VLDL assembly factor)
- B3GALT1 (beta-1,3-galactosyltransferase 1)
- B4GALT3 (beta-1,4-galactosyltransferase 3)
- BAD (BCL2 associated agonist of cell death)
- BCAT2 (branched chain amino acid transaminase 2)
- BHLHE40 (basic helix-loop-helix family member e40)
- BID (BH3 interacting domain death agonist)
- BNC2 (basonuclin zinc finger protein 2)
- BTC (betacellulin)
- C19orf53 (chromosome 19 open reading frame 53)
- C6orf62 (chromosome 6 open reading frame 62)
- C8A (complement C8 alpha chain)
- CABIN1 (calcineurin binding protein 1)
- CABP1 (calcium binding protein 1)
- CADM3 (cell adhesion molecule 3)
- CALM1 (calmodulin 1)
- CASKIN2 (CASK interacting protein 2)
- CBFB (core-binding factor subunit beta)
- CCDC144A (coiled-coil domain containing 144A)
- CCHCR1 (coiled-coil alpha-helical rod protein 1)
- CCL19 (C-C motif chemokine ligand 19)
- CCND3 (cyclin D3)
- CD47 (CD47 molecule)
- CD81 (CD81 molecule)
- CD86 (CD86 molecule)
- CD8B (CD8 subunit beta)
- CDC14B (cell division cycle 14B)
- CELF2 (CUGBP Elav-like family member 2)
- CEP135 (centrosomal protein 135)
- CEP83 (centrosomal protein 83)
- CETN3 (centrin 3)
- CFLAR (CASP8 and FADD like apoptosis regulator)
- CHD3 (chromodomain helicase DNA binding protein 3)
- CHIC2 (cysteine rich hydrophobic domain 2)
- CHMP6 (charged multivesicular body protein 6)
- CHRNA6 (cholinergic receptor nicotinic alpha 6 subunit)
- CIAO3 (cytosolic iron-sulfur assembly component 3)
- CIB2 (calcium and integrin binding family member 2)
- CLN3 (CLN3 lysosomal/endosomal transmembrane protein, battenin)
- CNGB1 (cyclic nucleotide gated channel subunit beta 1)
- CNOT4 (CCR4-NOT transcription complex subunit 4)
- CNTLN (centlein)
- COPB2 (coat protein complex I subunit beta 2)
- COPS8 (COP9 signalosome subunit 8)
- CORIN (corin, serine peptidase)
- CRB1 (crumbs cell polarity complex component 1)
- CREBL2 (cAMP responsive element binding protein like 2)
- CROCC (ciliary rootlet coiled-coil, rootletin)
- CRYGA (crystallin gamma A)
- CYP4B1 (cytochrome P450 family 4 subfamily B member 1)
- DAG1 (dystroglycan 1)
- DAXX (death domain associated protein)
- DENR (density regulated re-initiation and release factor)
- DHRS9 (dehydrogenase/reductase 9)
- DIAPH1 (diaphanous related formin 1)
- DNAJC22 (DnaJ heat shock protein family (Hsp40) member C22)
- DSP (desmoplakin)
- E2F4 (E2F transcription factor 4)
- EHD1 (EH domain containing 1)
- EIF1AX (eukaryotic translation initiation factor 1A X-linked)
- EIF2B3 (eukaryotic translation initiation factor 2B subunit gamma)
- ELK4 (ETS transcription factor ELK4)
- EPHB2 (EPH receptor B2)
- ERVMER34-1 (endogenous retrovirus group MER34 member 1, envelope)
- ESRRA (estrogen related receptor alpha)
- ESS2 (ess-2 spliceosome associated protein)
- FAM13A (family with sequence similarity 13 member A)
- FAM163A (family with sequence similarity 163 member A)
- FBXO11 (F-box protein 11)
- FCAR (Fc alpha receptor)
- FGA (fibrinogen alpha chain)
- FGFR2 (fibroblast growth factor receptor 2)
- FIRRM (FIGNL1 interacting regulator of recombination and mitosis)
- FKBP4 (FKBP prolyl isomerase 4)
- FZR1 (fizzy and cell division cycle 20 related 1)
- GABRA4 (gamma-aminobutyric acid type A receptor subunit alpha4)
- GNA11 (G protein subunit alpha 11)
- GNG5 (G protein subunit gamma 5)
- GPRASP3 (G protein-coupled receptor associated sorting protein family member 3)
- GTF2E2 (general transcription factor IIE subunit 2)
- HAND2 (heart and neural crest derivatives expressed 2)
- HCG4 (HLA complex group 4)
- HDGFL3 (HDGF like 3)
- HEG1 (heart development protein with EGF like domains 1)
- HPRT1 (hypoxanthine phosphoribosyltransferase 1)
- IARS2 (isoleucyl-tRNA synthetase 2, mitochondrial)
- IQGAP1 (IQ motif containing GTPase activating protein 1)
- JMJD6 (jumonji domain containing 6, arginine demethylase and lysine hydroxylase)
- MAP4K4 (mitogen-activated protein kinase kinase kinase kinase 4)
- METRN (meteorin, glial cell differentiation regulator)
- MYL9 (myosin light chain 9)
- NALF2 (NALCN channel auxiliary factor 2)
- NR1H2 (nuclear receptor subfamily 1 group H member 2)
- OXCT1 (3-oxoacid CoA-transferase 1)
- PAPPA2 (pappalysin 2)
- PLS1 (plastin 1)
- PLSCR1 (phospholipid scramblase 1)
- PROS1 (protein S)
- PSMD2 (proteasome 26S subunit ubiquitin receptor, non-ATPase 2)
- QTMAN (queuosine-tRNA mannosyltransferase)
- RAB21 (RAB21, member RAS oncogene family)
- RAI14 (retinoic acid induced 14)
- SCAND1 (SCAN domain containing 1)
- SCP2 (sterol carrier protein 2)
- SH3BP5 (SH3 domain binding protein 5)
- SHB (SH2 domain containing adaptor protein B)
- SLC35F6 (solute carrier family 35 member F6)
- SOCS2 (suppressor of cytokine signaling 2)
- STAT5B (signal transducer and activator of transcription 5B)
- SYNGR3 (synaptogyrin 3)
- TIMP2 (TIMP metallopeptidase inhibitor 2)
- TMCO1 (transmembrane and coiled-coil domains 1)
- TPM1 (tropomyosin 1)
- TSPOAP1 (TSPO associated protein 1)
- UBE2J1 (ubiquitin conjugating enzyme E2 J1)
- USP14 (ubiquitin specific peptidase 14)
- UTP25 (UTP25 small subunit processome component)
